Organism: Homo sapiens
Source: Enrichr library RummaGEO DrugPerturbations 2025
Set type: genes differentially expressed after treatment with a drug or compound
Resource: https://rummageo.com/

Up-regulated or higher (89):
- NFATC1 (nuclear factor of activated T cells 1)
- SYT13 (synaptotagmin 13)
- ZIC3 (Zic family zinc finger 3)
- ATP10A (ATPase phospholipid transporting 10A (putative))
- ATP6V1B2 (ATPase H+ transporting V1 subunit B2)
- EMX1 (empty spiracles homeobox 1)
- IQGAP1 (IQ motif containing GTPase activating protein 1)
- EGLN1 (egl-9 family hypoxia inducible factor 1)
- PRAMEF14 (PRAME family member 14)
- DDAH2 (DDAH family member 2, ADMA-independent)
- SLC17A5 (solute carrier family 17 member 5)
- GMNC (geminin coiled-coil domain containing)
- KIFC2 (kinesin family member C2)
- PDE1A (phosphodiesterase 1A)
- CABP7 (calcium binding protein 7)
- MBNL1 (muscleblind like splicing regulator 1)
- CLDN3 (claudin 3)
- GRID1 (glutamate ionotropic receptor delta type subunit 1)
- ADAMTS3 (ADAM metallopeptidase with thrombospondin type 1 motif 3)
- ATG3 (autophagy related 3)
- ALK (ALK receptor tyrosine kinase)
- SDK2 (sidekick cell adhesion molecule 2)
- SEMA6B (semaphorin 6B)
- HENMT1 (HEN methyltransferase 1)
- SND1 (staphylococcal nuclease and tudor domain containing 1)
- TRIM64B (tripartite motif containing 64B)
- PLA2G7 (phospholipase A2 group VII)
- C1QTNF1 (C1q and TNF related 1)
- NTN5 (netrin 5)
- WFIKKN2 (WAP, follistatin/kazal, immunoglobulin, kunitz and netrin domain containing 2)
- PRDX1 (peroxiredoxin 1)
- SNX9 (sorting nexin 9)
- GRN (granulin precursor)
- SSX1 (SSX family member 1)
- PPP1R16A (protein phosphatase 1 regulatory subunit 16A)
- EZR (ezrin)
- CNOT7 (CCR4-NOT transcription complex subunit 7)
- SEC14L2 (SEC14 like lipid binding 2)
- PBXIP1 (PBX homeobox interacting protein 1)
- CLNK (cytokine dependent hematopoietic cell linker)
- DCAF13 (DDB1 and CUL4 associated factor 13)
- HGSNAT (heparan-alpha-glucosaminide N-acetyltransferase)
- HHEX (hematopoietically expressed homeobox)
- CPSF1 (cleavage and polyadenylation specific factor 1)
- TBXAS1 (thromboxane A synthase 1)
- OLFM2 (olfactomedin 2)
- RFPL4AL1 (ret finger protein like 4A like 1)
- AGRN (agrin)
- EEF1A1 (eukaryotic translation elongation factor 1 alpha 1)
- SFTPA2 (surfactant protein A2)
- OSMR (oncostatin M receptor)
- NPR1 (natriuretic peptide receptor 1)
- EXT1 (exostosin glycosyltransferase 1)
- ARF1 (ARF GTPase 1)
- BTN3A3 (butyrophilin subfamily 3 member A3)
- LRATD1 (LRAT domain containing 1)
- NT5E (5'-nucleotidase ecto)
- FCRL3 (Fc receptor like 3)
- RPS10 (ribosomal protein S10)
- HNRNPA1 (heterogeneous nuclear ribonucleoprotein A1)
- EXTL1 (exostosin like glycosyltransferase 1)
- SMARCD3 (SWI/SNF related BAF chromatin remodeling complex subunit D3)
- ENAH (ENAH actin regulator)
- CFAP57 (cilia and flagella associated protein 57)
- MESP2 (mesoderm posterior bHLH transcription factor 2)
- HSP90AB1 (heat shock protein 90 alpha family class B member 1)
- HOXC5 (homeobox C5)
- IMPG2 (interphotoreceptor matrix proteoglycan 2)
- SDHC (succinate dehydrogenase complex subunit C)
- CTNNA1 (catenin alpha 1)
- POLR2A (RNA polymerase II subunit A)
- KCNQ3 (potassium voltage-gated channel subfamily Q member 3)
- STMN2 (stathmin 2)
- CSPP1 (centrosome and spindle pole associated protein 1)
- TCEA1 (transcription elongation factor A1)
- HEY2 (hes related family bHLH transcription factor with YRPW motif 2)
- PTGS2 (prostaglandin-endoperoxide synthase 2)
- PLEC (plectin)
- NUMBL (NUMB like endocytic adaptor protein)
- PTPRF (protein tyrosine phosphatase receptor type F)
- NEURL4 (neuralized E3 ubiquitin protein ligase 4)
- RRAGD (Ras related GTP binding D)
- C1orf198 (chromosome 1 open reading frame 198)
- SREBF1 (sterol regulatory element binding transcription factor 1)
- ANXA5 (annexin A5)
- MMP1 (matrix metallopeptidase 1)
- GLYCTK (glycerate kinase)
- PTPRD (protein tyrosine phosphatase receptor type D)
- COPG1 (coat protein complex I subunit gamma 1)

Down-regulated or lower (143):
LYST DCC TMX4 ATP6V0E2 OLFML2B TPI1 MAP1B ATP2A2 ZNF772 CCNA2 KIAA1549 PRR11 PHF19 ZNF675 IRF2BP2 ANKRD13A LDLR LHX1 LHX4 PRC1 COXFA4 FSCN3 SPATA31H1 HIPK1 MAP6
ANKS1B KCND3 KIF5C SPTBN1 TOP2A ERBB4 MCL1 SLC29A4 CENPF B3GALNT2 ZMIZ1 STIL MAPT TMPO ILF3 TBCE DCX HEATR1 SPNS1 HMX1 CPLX3 HMGB2 ZDHHC22 RBFOX2 SVEP1
WASF3 HDGFL3 ZNF25 PRSS12 PPIA PHF14 NECTIN1 SUZ12 HOMER2 LBX1 RAN POTEB3 MTHFD1 MKI67 STMN1 SERP2 RHBDL3 DSCAM AIF1L PTX4 PRRG3 DDAH1 SPOCK1 GAPDH TUBB3
SLC16A2 GPRIN3 CMPK1 TAFA1 NBAS DGKB CNTNAP2 NSD2 NAV1 THSD7A TUBA1A ZNF714 UHRF1 CAMK2N1 INKA2 TAFA5 PLCH2 LZTS1 PEG10 CACNA2D1 CRMP1 EPM2AIP1 PYGL ATF7IP RFLNB
SREBF2 TBC1D5 PCDH17 DDX1 DDX24 PRR14L ERLN TAOK1 PPP1CC ZNF385D GRID2 CDK5R1 SEPTIN3 POTEF CDK6 METAP2 CRX ZKSCAN7 TSPAN3 SYP TSPAN9 AFAP1 PROCR NSUN4 RTN1
STXBP1 OR4N4C SACS PRRC2B SCG2 MED13L FMNL2 ARID4B ADAMDEC1 ZC3H7B FANCA GPM6A FOXA1 NEUROD4 OTOP3 PLPPR4 UCP2 ZNF219

Set: GSE115542 5 V 0 DIGOXIN HUMAN
Study: GSE115542
